# Carcinoma, Hepatocellular C0019204 human GSE3632 sample 125

Organism: Homo sapiens
Source: Enrichr library Disease Perturbations from GEO
Set type: genes differentially expressed in disease samples or models against controls
Resource: http://www.ncbi.nlm.nih.gov/geo/

Up-regulated or higher (353):
FLJ38717, BRIP1, MTSS2, CHD4, GDAP2, WAPL, CHI3L1, MATCAP2, NKTR, EIF2S3, FOSL2, RDH10, ANXA9, NOP56, SETD3, TRIM10, MGAT2, SRSF6, CDK9, NAPRT, ZNF721, IL32, PRODH, HLA-DPB1, A1BG-AS1,
CTH, SLC66A1, APOA1, LPAR2, SORBS3, CCSER2, LOC144571, LMF2, HLA-B, COX7A2, CXCL5, RB1CC1, BTRC, CERS2, XPA, NDUFC2, HLA-DMB, ADPRS, IFNG, AP3M1, SMG1, MRPL15, MRPL4, TRIM33, MAP3K15,
USP9X, FAM168A, PABPC3, C8B, CHID1, LOC150383, CPA1, PYGB, HERC3, ETNK1, RPLP1, PHLDB2, SOD1, FANCF, RASGRP3, UCK1, DHRS2, SCAF11, ELOVL5, SAP130, AKIRIN1, EHD4, WBP4, SMARCD2, RPS27,
COL14A1, VPS33A, APOA2, POLR3G, KDR, IL6R, ATRNL1, FAM114A1, DAPP1, LAMP1, PATJ, H3-3B, NAAA, PKD2, FBXO4, ZNF212, NDUFV1, PTCD3, LSM7, ABCC13, BICRA, NEURL1B, SLC10A1, FABP1, SEPTIN9,
SNX7, NAB1, IFITM3, SHCBP1, NADSYN1, ATP5F1D, HMGB2, SAA4, LOC440944, HP, JTB, MED4, AFG3L1P, LOC388335, MCEE, XPO4, SIAE, PRMT2, PIK3R2, SLC38A5, PSMB7, MORC3, CNDP2, ZSCAN32, LRRC8D,
UFC1, SLC2A9, ZNF195, ARFIP2, LYPLAL1, FAM50A, OLA1, RNF220, DUS3L, DPY30, RBM42, VIL1, FNBP4, ATL3, WDR19, AMFR, HNRNPUL1, CCDC66, CDKN2A, PIERCE2, BST2, RGN, MRPS11, SEMA4F, HSP90AA1,
LOC646195, DYNLL1, PPIP5K1, RBM28, ETAA1, NNMT, FGFRL1, TARBP2, LOC144305, CEP44, SPTY2D1, TMEM94, NPM1, WDR26, OS9, TRAF3IP2, VLDLR, LARP4B, HSPA1A, ERGIC1, LOC285540, MBIP, DUSP1, GALNT7, NPTN,
GDE1, MTTP, ACO2, KANSL1L, GNAI2, NKAIN1, LTB, FKBP3, BPTF, TMSB10, CNTRL, TLR4, HSD17B6, PFAS, SUMF2, KNG1, BMS1P1, ASB13, SMYD5, SSRP1, PRKCI, NGLY1, NOTCH1, EPC2, HNRNPH1,
MSI2, RPS6KC1, NUCKS1, MAP3K20, NOP14, GPX7, SEPTIN11, ZNF589, NRBP1, GALE, PEX13, LPCAT3, REEP6, GATD1-DT, GCLM, SLC66A2, SCFD1, APIP, COX15, SNX10, POLD4, NHERF1, CDH3, LAMTOR5, C18ORF50,
ARPC5, DCAF8, ZNF331, PHLDA1, SLC25A3, DIPK1A, RBPJ, SEC31A, FIG4, KIF24, CLPX, CHCHD10, NUSAP1, TMEM69, ATF7IP2, TRIM14, SFXN2, ZNF84, HPS3, FBXO5, SLC12A6, SUPT4H1, MYBPC3, NECTIN3, MCL1,
UQCRQ, PLA2G12A, IGFBP6, FAM20A, ITM2B, CDKN3, ITFG1, LTBR, TPRG1L, IGHA2, PRIM1, HGF, CHD2, FKBP10, RPE, FGB, MAP4K4, LRRC17, SLC8A2, IQGAP1, HEATR6, MCC, PGLS, REX1BD, TRAP1,
SDAD1, CNBD2, BTF3L4, SERPINB2, PKN2, SCARB2, PSMD5, TIMM9, TF, LOC653160, IBSP, TSG101, FGL1, ACTG1, LMLN, SULT1E1, TMEM186, PELI2, CCDC82, EPS15, RNF138, COX4I1, LRRC20, PNKP, CYP1A1,
KGD4, PSMC3, MLIP, GPNMB, TRAPPC1, SLC25A30, CTA-221G9.4, AK3, SCARB1, ATN1, LOC646626, ANO1, CDO1, DNAJA3, UGDH, AGPAT5, ATG5, HEATR5B, DDRGK1, PREP, ERAP1, FMOD, CCNA1, MYDGF, GNPNAT1,
YPEL4, DMAC1, PELO, IFI27, LOC202181, TTLL11, DMRT3, CD99L2, COQ8B, CLDN23, STIP1, NET1, CCL16, TSTD2, UQCR11, ADAR, FAM120AOS, MTM1, TLN1, CCL5, LTA, EDN2, VEGFB, TET2, GRWD1,
TMEM106C, SH3D19, RNF14

Down-regulated or lower (247):
AAA1, AASS, ACOX2, ADAM10, ADH1B, ADH4, ADH6, ADI1, ALB, AMBP, ANKH, ANXA10, AOX1, AP2S1, API5, APOH, ARMC8, ATF1, ATG2B, ATG4A, ATP5F1E, ATP5MC1, ATXN7, B2M, B3GLCT,
BCHE, BFAR, BMP2, C1orf174, C1S, C4BPA, CAT, CCDC25, CCT6A, CDC123, CDC20, CDC27, CDK2AP2, CDKN1B, CERS4, CFHR2, CFHR3, CIAPIN1, CNP, CNPPD1, COG4, COMMD3, COMT, COX19, COX7B,
CPSF7, CRABP2, CRYZ, CSE1L, CTSF, CTSO, CUL4A, CXXC1, CYB5A, CYP2C8, CYP2E1, CYP3A4, CYP3A43, CYP3A7, DAAM1, DBR1, DCAF12, DCAF6, DCXR, DGAT1, DIS3, DLGAP4, DNAJC9, DPYSL2, DSP,
DTL, DTX3L, EFTUD2, EIF6, ELOA, ELOVL2, ELP2, ELP3, ESF1, ETV4, FBXL5, FBXL7, FCRL3, FKBP1A, FKBP4, FLJ33297, FMO3, FOS, FZD4, GAR1, GASK1B, GCH1, GGA2, GLT8D1, GPATCH8,
GSDMB, GSTA2, GSTA3, GTF3A, GYPB, H4C11, HGD, HLA-DMA, HMGCS2, HSD11B1, IL18, INTS12, ITGA1, ITGB3, ITPK1, KLKB1, KRT13, KRTCAP2, LAS1L, LIFR, LMF1, LOC285074, LOC401387, LOC402057, LOC653381,
LOC653501, LOC728564, LOC729852, MIPEP, MMP12, MT1E, MT1G, MT1H, MT1M, MT1X, MT2A, MYD88, MYL4, MYO1C, NABP2, NADK2, NIPSNAP1, NOMO1, NR4A3, NUDCD3, NUP214, NUP85, OPN3, OSER1, P2RY8,
PAPOLA, PAXIP1, PCBP2, PCK1, PDIA3, PEX5, PGAM2, PHACTR2, PHAX, PHF11, PHPT1, PIBF1, PIGG, PIK3R1, PLIN1, PNO1, POLDIP3, POMT1, PPP1CB, PPP2R5D, PPTC7, PRAP1, PSAT1, PSMD13, PSME3,
PTGFRN, QDPR, RAB24, RAB5C, RAD23B, RBP4, RFC4, RIOK3, RMDN1, RNASE2, RNF130, RNFT2, RPL3, RPL6, RPS15, RPS18, RSL24D1, RSRP1, RSU1, S100PBP, SAT1, SERPINF2, SESTD1, SIAH1, SIK2,
SIRT5, SLC11A2, SLC22A7, SLC38A2, SLC3A2, SLC41A3, SLC4A1, SLC66A3, SMAP1, SMC5, SNHG20, SNORA64, SNX9, SPCS1, SPON2, SSBP2, STAG2, STAT6, STK25, STX5, TBC1D5, TCF25, TGFBR3, TMEM176A, TMEM176B,
TMEM45B, TNC, TPT1, TRAM2, TTR, UFL1, URI1, USO1, USP24, UTP11, VMA22, VTN, WWC3, YAE1, YWHAQ, ZFAND4, ZMYM2, ZNF470, ZNF576, ZNF680, ZNF718, ZPR1

Study: GSE3632
